# Fasudil

Organism: Homo sapiens
Source: Enrichr library LINCS L1000 Chem Pert Consensus Sigs
Set type: genes differentially expressed after treatment with a drug or compound
Resource: https://maayanlab.cloud/sigcom-lincs/#/Download

Up-regulated or higher (243):
A2M, ABCA8, ADAMTS1, ADAT1, ADGRA3, ADH1B, ADK, AMD1, ANKRD49, APOC1, APOD, AQP1, ARPP19, ASPM, ATP5ME, BIRC5, BMI1, BUB1, BUB3, CA2, CASP10, CCL13, CCL19, CCL4, CCNB1,
CCNF, CCP110, CD200, CD58, CDC20, CDC42, CDC45, CDH3, CDO1, CFH, CHD1L, CHEK2, CHMP6, CIAO3, CKAP2, CKS1B, CKS2, CLEC3B, CLIC2, COBLL1, COMMD3, COMMD8, COQ8A, CRABP1, CRYAB,
CTNNAL1, CXCL10, CXCL11, CXCL12, CXCL13, CXCL14, CXCL6, CXCL9, DCUN1D4, DHDDS, DLGAP5, DMXL2, DNASE1L3, DNM1L, DUT, EEF1A2, EFEMP1, EIF5B, ERI2, FABP7, FANCL, FAR2, FHL1, FKBP1B, FRZB,
FTO, FXYD3, GABRP, GALNT7, GBP1, GNAL, GNG10, GOLGA8A, GPATCH8, GPM6B, GSTO1, GTF3A, HAT1, HBZ, HEPH, HEY2, HHEX, HIGD1A, HLA-DPB1, HMG20B, HPGD, HPRT1, IDH2, IDO1, IKZF1,
IL17RB, INSM1, ITGAE, ITGB3BP, ITIH3, KAZN, KIF14, KIF18B, KRT19, KRT23, LAP3, LEPR, LHFPL6, LIPT1, LMNB1, LMO2, LSM2, LSM3, LSM5, LTF, LUM, LY75, LYN, MAD2L1, MCM3,
MCM5, MCM6, MDFIC, MFAP5, MGP, MICU2, MLXIP, MMP7, MS4A6A, MSH2, MT1G, MYB, MYBPC1, MYCBP, NCALD, NDNF, NDP, NID2, NIF3L1, NKG7, NME4, NMU, NPY1R, NR2F2, NUP107,
NUP210, NUP37, NUP43, NUSAP1, OLA1, PCNA, PDLIM3, PDSS1, PDZK1, PFDN5, PIP, PLGRKT, PLN, PLOD2, PLTP, POLR2I, POLR3K, PON3, POP5, PPA1, PPA2, PRC1, PRDX2, PRIM1, PROM1,
PRR15L, PSIP1, PSMD6, PTGER4, PTTG1, PXMP2, QPCT, QRSL1, RACGAP1, RAD23B, RARRES1, RBM3, RELN, REV1, RFC5, RGS10, RND3, ROPN1B, RPIA, RPL29, RPS5, RTN1, RTN2, S100A8, SACS,
SEMA4C, SERPINF1, SERPING1, SFRP1, SHLD2, SKP2, SLC27A2, SLC37A4, SLC6A8, SNRNP25, SNRPD2, STARD7, STUB1, SUMO3, TARP, TBC1D4, THOC7, TIAM1, TIMM9, TNC, TPRKB, TRAPPC3, TRMT5, TRMT61B, TTK,
TUBB6, TXNDC9, UBE2E3, UGP2, UGT2B28, UNC50, UQCRC2, VAV3, VBP1, VCAM1, VRK1, VRK2, XCL1, XPO1, ZFP36L2, ZNF22, ZNF274, ZWINT

Down-regulated or lower (245):
ABCC3, ABCC5, ABHD4, ABLIM1, ADGRG2, ADM, ADORA2B, AHNAK, AHNAK2, AKR1C2, ALDH2, ALDH3A2, ALDH3B1, ALDH6A1, AMIGO2, ANO1, APH1A, AQP3, ARG2, ASAH1, ASNS, ATF3, ATP2B1, ATP9A, AUTS2,
BCAS4, BCAT1, BCL3, BPIFA1, BTG1, BTG2, C5AR1, CALML3, CCL20, CCN2, CD55, CD81, CD83, CD99, CDKN1A, CEACAM6, CEBPB, CELSR1, CHAC1, CHP1, CLGN, COL5A2, COMP, CPNE1, CRABP2,
CRCT1, CSNK1A1, CST1, CSTA, CTH, CTSB, CTSZ, CXADR, CXCL2, CXCL3, CXCL8, CYFIP2, DACH1, DDIT3, DDIT4, DDX3Y, DNAJB2, DSC3, DSG3, DSP, DUSP1, DUSP6, DYNC1LI2, DYNLRB1, ECM1,
EGR1, EIF1AY, EIF5, EPHA2, EPHX1, ETS2, F3, FBN2, FLG, FN1, FOSL1, FOXA2, FOXF1, FOXF2, FTH1, GADD45A, GATA6, GDF15, GNA13, GNAS, GPC1, GPR137B, GPRC5A, GPX1, GRB10,
GSR, GSTA1, HACD1, HBEGF, HLA-A, HLA-B, HMOX1, HOPX, HOXC10, HPCAL1, HPSE, HSPA5, IFI27, IFRD1, IL11, INAVA, ITGA6, ITPR3, JUNB, KDM5D, KLF2, KLF5, KLK10, KLK11, KRT13,
KRT5, KRT6A, LAPTM4B, LGALS3, LGALS3BP, LOXL2, LPAR2, LPP, LRP10, MAGED2, MAST4, MCL1, MED1, MEIS1, MGAT4B, MLPH, MSLN, MVP, MX1, MXRA7, MYH9, MYLK, MYOF, NEK9, NFKBIA,
NPTX2, NVL, OLFML2A, PANK3, PCK2, PDZD2, PEG10, PEG3, PERP, PHKA1, PHLDA1, PI3, PITX1, PLAT, PLAUR, PLD3, PLLP, PLPP2, PMAIP1, PMEPA1, PNMA2, PPIB, PPP1R15A, PRDX1, PRKCA,
PRKCI, PRNP, PSAT1, PTGES, PTPRE, QSOX1, RAB11FIP1, RANBP9, RBP1, REG1A, RETREG1, RGCC, RHCG, RPN2, RPS4Y1, RRAD, S100A10, S100A2, S100P, SARAF, SCNN1A, SDCBP, SEC62, SERPINA5, SERPINB2,
SERPINB5, SESN1, SGCE, SGK1, SHB, SHC1, SIK1, SLC38A1, SLC39A8, SLC3A2, SLC7A11, SLC7A5, SPINK1, SPRR2B, SPRR3, SQSTM1, SRC, STAP1, STK10, SYBU, TACC2, TCEA1, TES, TGFA, TKTL1,
TMBIM1, TMEM230, TMEM255A, TNFRSF10B, TNIP1, TOB1, TPP1, TRAM1, TREM1, TRIB3, TSC22D3, UPP1, WDR26, ZBTB43, ZC2HC1A, ZDHHC11, ZFP36L1, ZMAT3, ZNF586, ZNF91
